Set: K1448
Species: Homo sapiens
Database: Enrichr library LINCS L1000 Chem Pert Consensus Sigs
Set type: genes differentially expressed after treatment with a drug or compound
Resource: https://maayanlab.cloud/sigcom-lincs/#/Download

Up-regulated or higher (243):
ABCA8, ACKR3, ACTG2, ACTR2, ADAMTS1, ADGRE5, ADGRG2, ADH1B, ADH1C, ADIRF, ADRB2, AGTR1, AHNAK, AHR, AKAP12, ALDH1A3, ALOX5AP, AMIGO2, ANOS1, ANP32A, ANXA6, AQP1, ARFIP2, ARHGAP29, ARL6IP5,
ASCL1, AXL, BAD, BASP1, BEX1, BEX4, BPHL, BST2, BTG2, C1R, C1RL, C3, CADM1, CAPG, CCL13, CD320, CD93, CFH, CHEK2, CHST15, CLCA1, CLEC3B, CLIC5, CNN3, COL1A1,
COL3A1, COLEC12, CPM, CRABP2, CTSC, CX3CR1, CXCR4, DACH1, DCN, DCUN1D4, DDIT4, DEPP1, DKK3, DMBT1, DPYSL3, DSTN, DUSP5, EEF1A2, EHF, EIF5A, EMP1, EPB41L2, EVL, F12, FABP1,
FADS1, FADS2, FCGBP, FHL1, FLNA, FN1, FOSB, FOXF1, G0S2, G3BP1, GCG, GCHFR, GJA1, GNAS, GPC3, GPD1L, GPX1, GRK5, HERPUD1, HES1, HLA-DQA1, HMGA1, HMGCS1, ID4, IER3,
IFI44L, IFI6, IFIT1, IFITM1, IGFBP5, IGFBP6, IL1A, IMPDH2, INHBA, IRF7, IRF8, ISG15, ITGB2, JPT1, KDM5D, KLF2, KRT18, KRT20, KRT23, KRT7, KRT8, L1CAM, LGALS1, LGALS3BP, LIMA1,
LIMCH1, LRRC17, LSP1, LTBP3, LUM, LYPD1, MACF1, MCAM, MCL1, MEIS1, MGP, MINDY1, MPZL2, MS4A4A, MSMO1, MVP, MYH10, MYH11, NAT10, NBPF10, NCAM1, NDNF, NEDD9, NFIL3, NOVA1,
NPIPB3, NR2F2, NRP1, NUDCD3, NUPR1, PALLD, PCCB, PCK1, PCYOX1L, PDGFD, PDGFRA, PDLIM2, PEG3, PFN2, PKIG, PLA2G2A, PLAAT3, PLAT, PLN, PLOD2, PLS1, PNMA2, POSTN, PRAF2, PRAME,
PRKACB, PRR7, PTGIS, RAB11FIP1, RAC2, REG3A, RET, RNF167, RPS4Y1, S100A10, SALL2, SCD, SCRG1, SEL1L3, SEMA3C, SERPINE1, SFTPC, SFTPD, SFXN3, SGCE, SIDT2, SLC26A3, SLC43A3, SLC4A4, SMAD3,
SOBP, SORBS3, SPARC, SPEN, SPON1, SPOP, SQLE, SRGN, SST, SUCLG2, SV2A, SVIL, SYBU, SYNPO, TAF10, TAGLN2, TCTA, TCTN1, TFF3, TGM2, THBS1, THBS2, TM7SF2, TMEM100, TMEM47,
TNC, TNFSF13, TNNT1, TNS3, TRAM2, TRMT112, TSC22D3, TSPAN12, TUBB2B, UCP2, UGT2B17, VDR, VKORC1, WASF1, WIF1, WLS, WWTR1, ZG16

Down-regulated or lower (248):
BCL7B, FTH1, MDFIC, METTL9, IL7R, SKP1, SRD5A1, SPC25, PERP, S100P, MSLN, CLEC2B, NCAPG2, DERA, SMAGP, SNX6, PDZD8, SIM2, DKK1, TWSG1, AKR1C3, DEFA4, CMC2, NACC2, BHLHE41,
SLC12A2, AOC1, SERINC5, SLPI, CALML3, AURKA, SERPINB5, SNCA, GABPB1, PNMA1, ZBTB35, AKR1C1, ASPM, POU4F1, AHSP, SLC35D2, CXCL3, MCOLN1, SPAG5, ARFGEF1, DBF4, IPO13, ORM1, LGALS3, ZNF318,
POLR2I, PLEKHF2, CAST, GOLGA5, F5, NQO1, LCN2, HSPA2, ZFYVE16, SLC7A1, TACSTD2, SPRY2, OSBPL3, PROM1, RAB4A, PFDN4, SLC35D1, RNF19B, CEACAM6, GALNT1, TCN1, MAGEA1, GNE, ERG, BPGM,
RCAN1, RFNG, AIM2, HSPA1A, KIF14, NELL2, TMEM87A, LIMS1, CHD1, SLC6A14, GMPR, NUP88, CHPT1, SORL1, TRIB2, RCBTB1, S100A12, LEPROT, MYCBP, UBB, SYCP2, ZBTB18, SMYD2, LPAR6, CXCL9,
CHST2, CEMIP, CRISP3, CENPU, DHRS7, THSD7A, SLC4A1, DDX21, BAMBI, ANO1, KMT5B, CCNF, ATP1B1, CEACAM1, AZGP1, LY6D, PPBP, FGG, SLC2A1, HBD, ELANE, CXCL13, JADE2, EEIG1, CDKN1B,
INPP1, CKAP2, FGA, TRH, GSTO1, NUP50, NEK2, CA2, CBR3, TLK1, PTGER3, UBAC1, ESR1, AKR1C2, SLC30A1, KIF23, KRAS, TGIF1, HMGN3, ZC2HC1A, PSCA, ISOC1, ECHS1, PRPS2, TYMP,
VEGFA, HMOX1, SFRP1, EXO1, S100A9, GOLT1B, PPP2CB, HACD3, TBL1X, TAX1BP1, STIL, KIF20A, PBK, HEBP2, TESC, MAGEA3, PHACTR2, MAGEA6, MAN1A1, SHB, CLEC5A, PPIP5K2, CDK2AP1, S100A8, GABRP,
MARCKSL1, RALGDS, TTK, SUV39H1, TMEM158, BAG3, ATP6V1G1, RHOBTB3, TENT5A, DSG3, ZNF91, TRIM29, MFAP3L, GTSE1, GALC, SPRR3, PLBD1, TMPRSS3, PI3, CLDN1, PLPP3, RESF1, CDC25A, SH3TC1, SMOX,
ZBTB16, FGB, LRRC41, CDCA8, SPATS2L, IER5, CEMIP2, UQCRH, ANPEP, CD58, HGD, PAEP, CSGALNACT1, TBC1D31, ALG5, TRIB3, RTP4, HSD17B11, PF4, TSPAN5, ABCC4, HOXC6, IMPA2, SCGB2A2, CCL20,
APOD, EOGT, MYB, HAT1, CEP76, CA12, CANT1, FNDC3A, ZNF430, PLK1, JUP, BTG3, BORA, SNTB2, COG7, EPHB6, SP3, CDC42EP3, VLDLR, RHCG, COXFA4, BHMT2, VBP1
